# BC-02-WF67_1uM

Organism: Homo sapiens
Source: Harmonizome dataset NIBR DRUG-seq U2OS MoA Box Gene Expression Profiles
Set type: drug perturbation
Association: gene-drug perturbation associations by differential expression of gene following drug perturbation
Measurement: gene expression by RNA-seq

Dose=1uM, Dilazep, Adenosine Reuptake Inhibitor targeting SLC29A1, SLC29A2 (Novartis, 3074)

Increased expression (6):
C1orf105 LSM7 KLRC2 RPS11 ERVW-1 HDAC5

Link: https://pubchem.ncbi.nlm.nih.gov/compound/3074
